BCORL1
Homo sapiens, Harmonizome dataset CM4AI KOLF21J CRISPRi Gene Perturbation Atlas

BCL6 corepressor-like 1. The protein encoded by this gene is a transcriptional corepressor that is found tethered to promoter regions by DNA-binding proteins. The encoded protein can interact with several different class II histone deacetylases to repress transcription. Two transcript variants encoding different isoforms have been found for this gene. [provided by RefSeq, May 2010] (NCBI Entrez Gene Database, 63035)

Set type: gene perturbation
Association: gene-gene perturbation associations by differential expression of gene A following perturbation of gene B
Measurement: gene expression by RNA-seq

Increased expression (235):
PLVAP PRSS41 PDYN EPPIN PNMA5 CASP4 TCHH RASSF10 OR2AG1 AADACL4 UGT1A8 MAGEA8 BTC GPR75 SIX2 INHBB IL11RA MYO7B MAP3K7CL ZSCAN5B SPATA31A6 TXNDC2 TKTL1 PAX1 CACNA1F
ATOH1 CRYAA RXRG SPAG8 FGF3 FAM161B PCDHGA11 CD3G PITX1 MUC20 SPINK14 FABP12 OLIG1 OLIG2 OLFM4 SLC30A4 ARSF TRIM77 USP50 C1orf146 LCN12 DCST1 SPATA31G1 PKD2L1 SLC25A2
SRPK3 RAB36 DYNAP LGSN SHC4 PABPC1L2B IL7R FMO2 KRT86 PNLIPRP3 TBC1D3I EXOC1L FAM237A GREP1 CIBAR2 WDR97 STYXL2 OPRM1 PNLIPRP2 VCX3A UTS2 NR0B1 MAGEB1 VIT LTBP2
CDX1 COX7A1 RLBP1 OR2A25 FPR1 HBA2 ULBP1 MSX2 SCRT1 CLDN22 S100G SPDYC MYOC C1QTNF9 APOBEC4 APOBEC1 ADGRG1 TLR6 KLHL35 ZC3H11B BAHCC1 ENDOU SST C8G CTXN2
MORC1 SMIM17 CMTM5 ZMYND10 SCNN1D DMRT2 SLFN12L SIGLEC16 AGR2 ACKR2 EBF3 ITGBL1 GNA15 CLEC4F URAD WFDC6 GPR119 IL19 CHI3L1 CDHR5 TIPE2 OR10R2 CLRN2 RSPH10B2 C18orf63
PCDHGA7 CATIP SYNGR4 AMER3 DCAF8L2 CD8B WNT4 DRC7 ABCD2 ALLC TEX38 SDSL GOLGA8K CFB NLRP14 ANGPTL3 CHST5 RHAG IL26 ADSL AQP1 OTOP3 GPR62 CA5A ACTR3C
PSG3 CBFA2T3 CD27 ZNF534 FGF16 ESPNL CLCA4 LRRC74B CYP2D6 DPF3 PLCXD1 MAP3K9 FBN2 ARLN DHX8 ZEB1 MYO3B USP9X PPP1R13L DSTYK COL9A1 SOCS1 LDHD TMEM11 PPP1R7
GDPD3 LDHAL6A IRX5 CXCR4 DENND2D BAIAP3 TMEM229A CCDC71 SPDYE2B LSAMP FADD FAM107A ALKAL1 CXorf58 SCRT2 SYNGR3 ZNF879 POLE CDK15 ANAPC11 SHKBP1 SIRT2 RNF145 QTMAN CMTM4
TMEM276 LRP1B CHTF18 FAM167A MTNR1A HSD11B1 HERPUD1 RBM7 FBXL19 OR1F1 CNBP ZNF367 ADCY3 TMEM64 RIMS1 PFDN4 MTERF4 KLF13 TNFRSF10A FANCD2OS NPHP4 LRP2BP MED26 CCHCR1 TMOD1
CD248 P3H1 SLBP MED11 BMP8A RPLP0 CCDC32 C21orf91 CER1 WIPI2

Decreased expression (91):
CFAP276 CHRND ADCK5 PPP1R9B ACCS CSTL1 PLK5 NPIPA8 MPL SLC22A9 A1CF TSGA10IP C1QTNF2 RNF227 DUSP9 CYP2C8 MYZAP TMEM40 GCSAM NGEF PXDC1 GPR85 ZC3H11C HSPB2 KRT222
CNR1 SMPD3 TCAP GFRAL MZB1 PAFAH2 FBP2 NISCH DLG3 MAP3K12 TGFB2 HPDL ZNF214 RHOG HS3ST3A1 PHYHD1 PRDM14 CDHR1 CACNG2 CYTIP DYDC1 H4C1 ADA2 PCNP GDPD2
TRIM32 HEATR6 NINL ANKS1B RIMKLB PRDM5 NDC1 POM121L2 NRF1 RAB28 SC5D BET1L UBE3B ALG13 ATP6V1C1 ABCB1 ZNF582 SLC14A2 CORT C1QTNF3 TBC1D7-LOC100130357 NDUFS6 SLC35E4 SNPH APOBEC2
FAM78B CHIC2 ACAN LRP2 GPSM2 LRRC4 SLC25A30 ANKIB1 PPP2R2D RHOH SELENON AGA SLC17A9 ATF1 ARRB1 SLC6A16
